Organism: Homo sapiens
Source: Enrichr library LINCS L1000 Chem Pert
Set type: genes differentially expressed after treatment with a drug or compound
Resource: https://clue.io/

Up-regulated or higher (71):
- AAK1 (AP2 associated kinase 1)
- ABHD6 (abhydrolase domain containing 6, acylglycerol lipase)
- ACSBG1 (acyl-CoA synthetase bubblegum family member 1)
- ADRB3 (adrenoceptor beta 3)
- AFF1 (ALF transcription elongation factor 1)
- AGRN (agrin)
- ALDH3A2 (aldehyde dehydrogenase 3 family member A2)
- ALMS1 (ALMS1 centrosome and basal body associated protein)
- AMZ2 (archaelysin family metallopeptidase 2)
- ASRGL1 (asparaginase and isoaspartyl peptidase 1)
- ATP2B3 (ATPase plasma membrane Ca2+ transporting 3)
- BCKDHB (branched chain keto acid dehydrogenase E1 subunit beta)
- BCLAF1 (BCL2 associated transcription factor 1)
- BTBD7 (BTB domain containing 7)
- CD163 (CD163 molecule)
- CD36 (CD36 molecule (CD36 blood group))
- CDC23 (cell division cycle 23)
- CIZ1 (CDKN1A interacting zinc finger protein 1)
- CMAS (cytidine monophosphate N-acetylneuraminic acid synthetase)
- COCH (cochlin)
- CPNE6 (copine 6)
- CYP1A2 (cytochrome P450 family 1 subfamily A member 2)
- DLEC1 (DLEC1 cilia and flagella associated protein)
- EDA (ectodysplasin A)
- EIF4B (eukaryotic translation initiation factor 4B)
- EN1 (engrailed homeobox 1)
- GTF3C2 (general transcription factor IIIC subunit 2)
- GUF1 (GTP binding elongation factor GUF1)
- HNRNPL (heterogeneous nuclear ribonucleoprotein L)
- HR44
- HTR2C (5-hydroxytryptamine receptor 2C)
- HTR3A (5-hydroxytryptamine receptor 3A)
- HUNK (hormonally up-regulated Neu-associated kinase)
- ID3 (inhibitor of DNA binding 3)
- ID4 (inhibitor of DNA binding 4)
- INPP5B (inositol polyphosphate-5-phosphatase B)
- ITGA8 (integrin subunit alpha 8)
- JPT2 (Jupiter microtubule associated homolog 2)
- KAZN (kazrin, periplakin interacting protein)
- KDR (kinase insert domain receptor)
- KIAA0894
- KIF22 (kinesin family member 22)
- KRT84 (keratin 84)
- LILRA6 (leukocyte immunoglobulin like receptor A6)
- LMO4 (LIM domain only 4)
- LOC145678
- MAB21L1 (mab-21 like 1)
- MVB12B (multivesicular body subunit 12B)
- NPRL2 (NPR2 like, GATOR1 complex subunit)
- NPRL3 (NPR3 like, GATOR1 complex subunit)
- NR0B1 (nuclear receptor subfamily 0 group B member 1)
- NR0B2 (nuclear receptor subfamily 0 group B member 2)
- NR3C1 (nuclear receptor subfamily 3 group C member 1)
- NSUN6 (NOP2/Sun RNA methyltransferase 6)
- OR7E47P (olfactory receptor family 7 subfamily E member 47 pseudogene)
- POLR3G (RNA polymerase III subunit G)
- PROM1 (prominin 1)
- PSMF1 (proteasome inhibitor subunit 1)
- SEC63 (SEC63 protein translocation regulator)
- SLC27A3 (solute carrier family 27 member 3)
- SLC5A6 (solute carrier family 5 member 6)
- TCF3 (transcription factor 3)
- TNFAIP8 (TNF alpha induced protein 8)
- UTP14A (UTP14A small subunit processome component)
- VIPAS39 (VPS33B interacting protein, apical-basolateral polarity regulator, spe-39 homolog)
- ZCCHC24 (zinc finger CCHC-type containing 24)
- ZNF148 (zinc finger protein 148)
- ZNF512B (zinc finger protein 512B)
- ZWINT (ZW10 interacting kinetochore protein)
- ZXDB (zinc finger X-linked duplicated B)
- ZXDC (ZXD family zinc finger C)

Down-regulated or lower (55):
- JMJD6 (jumonji domain containing 6, arginine demethylase and lysine hydroxylase)
- SQOR (sulfide quinone oxidoreductase)
- ACAA1 (acetyl-CoA acyltransferase 1)
- KIF14 (kinesin family member 14)
- ZYX (zyxin)
- ATG9A (autophagy related 9A)
- ZSCAN12 (zinc finger and SCAN domain containing 12)
- BABAM2 (BRISC and BRCA1 A complex member 2)
- ZNF839 (zinc finger protein 839)
- CREBBP (CREB binding lysine acetyltransferase)
- FN1 (fibronectin 1)
- INPP1 (inositol polyphosphate-1-phosphatase)
- CREB3L1 (cAMP responsive element binding protein 3 like 1)
- SOX11 (SRY-box transcription factor 11)
- EGFR (epidermal growth factor receptor)
- ZP2 (zona pellucida glycoprotein 2)
- ZPBP (zona pellucida binding protein)
- SPR (sepiapterin reductase)
- CYP4A11 (cytochrome P450 family 4 subfamily A member 11)
- ARHGEF6 (Rac/Cdc42 guanine nucleotide exchange factor 6)
- EED (embryonic ectoderm development)
- CALM1 (calmodulin 1)
- NUS1P3 (NUS1 pseudogene 3)
- RECK (reversion inducing cysteine rich protein with kazal motifs)
- DERA (deoxyribose-phosphate aldolase)
- LPGAT1 (lysophosphatidylglycerol acyltransferase 1)
- CTDP1 (CTD phosphatase 1)
- IPO13 (importin 13)
- NMT1 (N-myristoyltransferase 1)
- FKBP4 (FKBP prolyl isomerase 4)
- FOXO4 (forkhead box O4)
- RFX5 (regulatory factor X5)
- PSMD10 (proteasome 26S subunit, non-ATPase 10)
- GRAMD1C (GRAM domain containing 1C)
- HAX1 (HCLS1 associated protein X-1)
- ATP6AP2 (ATPase H+ transporting accessory protein 2)
- ZNHIT6 (zinc finger HIT-type containing 6)
- STAT3 (signal transducer and activator of transcription 3)
- BAG4 (BAG cochaperone 4)
- ZZEF1 (zinc finger ZZ-type and EF-hand domain containing 1)
- TUBB6 (tubulin beta 6 class V)
- APPBP2 (amyloid beta precursor protein binding protein 2)
- ASGR1 (asialoglycoprotein receptor 1)
- SPAG7 (sperm associated antigen 7)
- CEP164 (centrosomal protein 164)
- ZNF586 (zinc finger protein 586)
- ZSCAN16 (zinc finger and SCAN domain containing 16)
- DDR1 (discoidin domain receptor tyrosine kinase 1)
- C5 (complement C5)
- ARHGAP25 (Rho GTPase activating protein 25)
- PSME2 (proteasome activator subunit 2)
- LIPA (lipase A, lysosomal acid type)
- CDC25B (cell division cycle 25B)
- AVPR1A (arginine vasopressin receptor 1A)
- CCHCR1 (coiled-coil alpha-helical rod protein 1)

Set: CPC006 HEPG2 6H-BRD-K15563106-177.6
